CRCGN013_HEPG2_24H:M23
Homo sapiens, Harmonizome dataset Carcinogenome Chemical Perturbation Carcinogenicity Signatures

diisononyl phthalate 2.5 um perturbation at 24 h in HEPG2 (Carcinogenome)

Set type: small molecule perturbation
Association: gene-small molecule perturbation associations by differential expression of gene following small molecule perturbation
Measurement: gene expression by L1000 assay

Increased expression (18):
IKBKE, BACE2, CARMIL1, NUDT9, TREM1, CCL2, MAP7, CCNF, TIAM1, PRR15L, DNAJC15, GPER1, PARP2, GRWD1, CHN1, GPM6A, RRS1, DDX42

Decreased expression (17):
- PCNA (proliferating cell nuclear antigen)
- CCNB2 (cyclin B2)
- GOLT1B (golgi transport 1B)
- CCDC86 (coiled-coil domain containing 86)
- CNDP2 (carnosine dipeptidase 2)
- LDHD (lactate dehydrogenase D)
- GDF15 (growth differentiation factor 15)
- OXA1L (OXA1L mitochondrial inner membrane insertase)
- IARS2 (isoleucyl-tRNA synthetase 2, mitochondrial)
- FBXL12 (F-box and leucine rich repeat protein 12)
- EGF (epidermal growth factor)
- TLE1 (TLE family member 1, transcriptional corepressor)
- SUPV3L1 (Suv3 like RNA helicase)
- SLC25A16 (solute carrier family 25 member 16)
- RLN1 (relaxin 1)
- TXNDC9 (thioredoxin domain containing 9)
- WASHC4 (WASH complex subunit 4)
